Gene set: Citalopram (hydrobromide)_AN3 CA
Species: Homo sapiens
Database: Harmonizome dataset Tahoe Therapeutics Tahoe 100M Perturbation Atlas
Description: Citalopram (hydrobromide) perturbation in AN3 CA cell line (Tahoe Therapeutics)
Set type: drug perturbation
Association: gene-drug perturbation associations by differential expression of gene following drug perturbation
Measurement: gene expression by RNA-seq

Increased expression (100):
- PDE4D (phosphodiesterase 4D)
- HNRNPA2B1 (heterogeneous nuclear ribonucleoprotein A2/B1)
- CENPF (centromere protein F)
- EEF2 (eukaryotic translation elongation factor 2)
- PABPC1 (poly(A) binding protein cytoplasmic 1)
- MKI67 (marker of proliferation Ki-67)
- MED13L (mediator complex subunit 13L)
- TRIO (trio Rho guanine nucleotide exchange factor)
- PRELID2 (PRELI domain containing 2)
- ZNF608 (zinc finger protein 608)
- DYRK1A (dual specificity tyrosine phosphorylation regulated kinase 1A)
- OGA (O-GlcNAcase)
- HNRNPH1 (heterogeneous nuclear ribonucleoprotein H1)
- AFF4 (ALF transcription elongation factor 4)
- HNRNPA1 (heterogeneous nuclear ribonucleoprotein A1)
- P4HA1 (prolyl 4-hydroxylase subunit alpha 1)
- HSP90AB1 (heat shock protein 90 alpha family class B member 1)
- TOP2B (DNA topoisomerase II beta)
- XPO1 (exportin 1)
- TRIP12 (thyroid hormone receptor interactor 12)
- GPHN (gephyrin)
- ARHGAP21 (Rho GTPase activating protein 21)
- KMT2C (lysine methyltransferase 2C)
- HUWE1 (HECT, UBA and WWE domain containing E3 ubiquitin protein ligase 1)
- CANX (calnexin)
- MACF1 (microtubule actin crosslinking factor 1)
- RACK1 (receptor for activated C kinase 1)
- JMJD1C (jumonji domain containing 1C)
- CDC73 (cell division cycle 73)
- IPO7 (importin 7)
- FMNL2 (formin like 2)
- SSBP2 (single stranded DNA binding protein 2)
- SFPQ (splicing factor proline and glutamine rich)
- SPIDR (scaffold protein involved in DNA repair)
- ZNF292 (zinc finger protein 292)
- LDHA (lactate dehydrogenase A)
- VEGFA (vascular endothelial growth factor A)
- RPL3 (ribosomal protein L3)
- RBFOX2 (RNA binding fox-1 homolog 2)
- HIVEP2 (HIVEP zinc finger 2)
- ROBO1 (roundabout guidance receptor 1)
- SMAP1 (small ArfGAP 1)
- TMSB4X (thymosin beta 4 X-linked)
- GSE1 (Gse1 coiled-coil protein)
- SRPK2 (SRSF protein kinase 2)
- YEATS2 (YEATS domain containing 2)
- UBR3 (ubiquitin protein ligase E3 component n-recognin 3)
- AKAP13 (A-kinase anchoring protein 13)
- TRPM7 (transient receptor potential cation channel subfamily M member 7)
- SH3RF1 (SH3 domain containing ring finger 1)
- FGFR1 (fibroblast growth factor receptor 1)
- PPME1 (protein phosphatase methylesterase 1)
- DOCK3 (dedicator of cytokinesis 3)
- SMC1A (structural maintenance of chromosomes 1A)
- UBE2E1 (ubiquitin conjugating enzyme E2 E1)
- EIF3A (eukaryotic translation initiation factor 3 subunit A)
- PHF21A (PHD finger protein 21A)
- HMGB2 (high mobility group box 2)
- HOXA3 (homeobox A3)
- DNAJC5 (DnaJ heat shock protein family (Hsp40) member C5)
- PCBP2 (poly(rC) binding protein 2)
- DYNC1H1 (dynein cytoplasmic 1 heavy chain 1)
- PIK3C2A (phosphatidylinositol-4-phosphate 3-kinase catalytic subunit type 2 alpha)
- CALR (calreticulin)
- NCKAP1 (NCK associated protein 1)
- TRA2A (transformer 2 alpha homolog)
- FUS (FUS DNA/RNA binding protein)
- SKP1 (S-phase kinase associated protein 1)
- PUM2 (pumilio RNA binding family member 2)
- CHD9 (chromodomain helicase DNA binding protein 9)
- UBE2D3 (ubiquitin conjugating enzyme E2 D3)
- SBF2 (SET binding factor 2)
- EIF4G2 (eukaryotic translation initiation factor 4 gamma 2)
- MIER1 (MIER1 transcriptional regulator)
- TOP2A (DNA topoisomerase II alpha)
- ELOVL5 (ELOVL fatty acid elongase 5)
- FN1 (fibronectin 1)
- MATR3 (matrin 3)
- GPC6 (glypican 6)
- RREB1 (ras responsive element binding protein 1)
- DIP2C (DIP2 acetate--CoA ligase C (putative))
- NCOR1 (nuclear receptor corepressor 1)
- YWHAE (tyrosine 3-monooxygenase/tryptophan 5-monooxygenase activation protein epsilon)
- TPR (translocated promoter region, nuclear basket protein)
- SPAG9 (sperm associated antigen 9)
- MKLN1 (muskelin 1)
- CD2AP (CD2 associated protein)
- MYH9 (myosin heavy chain 9)
- KTN1 (kinectin 1)
- DENND1A (DENN domain containing 1A)
- MYO9A (myosin IXA)
- PARD3 (par-3 family cell polarity regulator)
- UBR5 (ubiquitin protein ligase E3 component n-recognin 5)
- MICU1 (mitochondrial calcium uptake 1)
- AKAP12 (A-kinase anchoring protein 12)
- MCL1 (MCL1 apoptosis regulator, BCL2 family member)
- APLP2 (amyloid beta precursor like protein 2)
- HIF1A (hypoxia inducible factor 1 subunit alpha)
- FAM168A (family with sequence similarity 168 member A)
- YAP1 (Yes1 associated transcriptional regulator)

Decreased expression (100):
MEST, MGP, VIM, PTMA, PRKG1, GAPDH, CADM2, MEOX2, ZBTB20, TMSB10, BCAS3, FTL, RABGEF1, RPS8, DLG1, P4HB, SEPTIN11, MAP1B, RPS24, TPK1, SIRT1, PHF14, CNOT2, TRMT11, SERBP1,
FNDC3B, EGFR, HMGA1, SMARCC1, COL1A2, TAS2R14, IGFBP3, COL5A2, PLS3, CMSS1, RPS5, RPL11, GMDS, KLHDC10, MAML2, RPL37, ACTG1, VTI1A, RPL28, UQCRB, RPS2, TNS3, RPS23, GMCL1, TTC3,
S100A9, UBE3A, WBP11, ITGAV, MEIS2, DNAH14, NF1, FBXO11, RPS27A, YTHDF3, RPS15, PSMD14, FOXK1, COXFA4, ACSL4, TTYH3, CWC27, RHEB, GSTP1, TM9SF4, LUC7L, CDKAL1, RPL17-C18orf32, RNF130, FERMT2,
PTMS, CDH11, DLGAP4, GTF2F2, SLC38A2, RPS17, CLMP, ABCC1, NRF1, YME1L1, CARNMT1, HDAC7, RHOBTB3, NIPBL, NT5C2, MSRA, RASA2, ARL5A, KPNA6, TMX4, ARHGAP19, SSH1, CSE1L, HDAC2, RPS14
